Gene set: SA-1462738
Species: Homo sapiens
Database: Harmonizome dataset LINCS L1000 CMAP Chemical Perturbation Consensus Signatures
Set type: small molecule perturbation
Association: gene-small molecule associations by differential expression of gene following small molecule perturbation
Measurement: gene expression by L1000 assay

Decreased expression (1):
- CADPS (calcium dependent secretion activator)
